CPC007 HA1E 6H-emetine hydrochloride-10.0
Homo sapiens, Enrichr library LINCS L1000 Chem Pert

Set type: genes differentially expressed after treatment with a drug or compound
Resource: https://clue.io/

Up-regulated or higher (104):
AAK1, AASS, ABCA5, ADRA2A, ADRA2B, AFF1, ALDH7A1, ALDOC, ALMS1, AMDHD2, AP2S1, APOE, APOOL, ARHGAP35, ARID5B, ARSD, ATAD3A, ATP2B3, BAP1, BCAR3, BCLAF1, BEX4, C11orf71, C1D, C6orf62,
CA4, CACNG4, CACNG5, CALM1, CASP6, CCDC59, CCL25, CD3G, CD4, CDK13, CENPF, CLDN7, CTRL, DCTD, DMAC2, DNAAF2, DNAJA3, DYRK1B, EDA, EHD2, EN1, ERAP1, FAIM, FBXO9, FGF6,
FJX1, FRY, FZD8, GARRE1, GNAT1, GPC1, GPC4, GPR107, GREM2, GRM5, GUCY1B1, GUCY1B2, GZMA, H2AC11, HDAC6, HDC, HEMK1, HFE, HLA-DQB1, HOMER2, ITCH, KLHL35, LIPA, MBNL1, MIF,
NABP1, NCOA3, NHLRC2, NOX4, NPAS2, NPC1, NPRL3, NPTN, NR0B1, NR1H2, OSGIN1, PAF1, PKP3, PPFIBP2, PRCP, RAB3GAP2, RAMP2, RGS2, SLC35A1, SYK, TRIB3, TRIM13, UBE2C, UTP14A, XPNPEP2,
ZNF821, ZNF83, ZNF839, ZNRF4

Down-regulated or lower (73):
ACAA1 ACAD8 ACYP2 ADGRB2 ADORA3 AHNAK AJAP1 AKAP10 ALDOA ARHGAP44 ATP8B2 BBX C13ORF41 C19orf53 CALM1 CD52 CDC25A CDK17 CENPC CHIC2 CLEC1B CLEC7A COL4A3 COPS2 CPD
CPOX CR2 CRYBB1 CSF1 CWH43 DAAM2 DBR1 DNAJB1 DPH5 DPYD DRP2 DSP DVL1 DYNC2LI1 EML3 ERAL1 EVA1B EZR FASTKD5 FDFT1 FOXM1 GAPDH GATA3 GGA1 GPR161
GTF3A H2BC8 HFE HOXA11 HSPH1 IDUA IFNA14 IGHM KIT LAMB4 LINC02249 MELK MMP1 NIT1 NRG1 RFX5 RIOX1 SIKE1 SLC38A6 SPINK2 SRC TP53BP1 ZNF586
